# AB-17-DF74_0.01uM

Organism: Homo sapiens
Source: Harmonizome dataset NIBR DRUG-seq U2OS MoA Box Gene Expression Profiles
Set type: drug perturbation
Association: gene-drug perturbation associations by differential expression of gene following drug perturbation
Measurement: gene expression by RNA-seq

Dose=0.01uM, Monoacylglycerol Lipase Inhibitor 21, Monoacylglycerol Lipase inhibitor targeting MGLL (Novartis, 78209996)

Increased expression (11):
ENAM, FAU, VIM, RPS10, RPS21, RPL18A, ATP5F1E, RPS29, HBG1, SP8, MRPL52

Decreased expression (1):
- SRP68 (signal recognition particle 68)

Link: https://pubchem.ncbi.nlm.nih.gov/compound/78209996
